ZNF148 (DataSet_03_366)
Homo sapiens, KnockTF

Method: differential expression after knockdown or knockout of a transcription factor or cofactor; direction is not given

Most changed genes, in the source's order (500):
SLC16A1, CMKLR1, ECSCR, PKDCC, FLJ40852, DDX3Y, SALL4, RSAD2, PPBP, SAMD15, CMPK2, TFF2, C1S, AKR1C2, ZNF467, TCN1, CREB3L3, ARHGAP9, LILRA6, LOC100130522, LRRC66, NDST3, BMP10, TENM2, CYTIP,
SCN4B, CCM2L, POU2F3, TNS1, LOC643201, C6orf118, MEP1A, CD36, P2RX2, MATK, MAGEB2, H2AC15, TCHH, TM4SF18, LOC646999, MMRN1, CRTAM, GFI1B, MYLK2, OLFM2, AZGP1, CXCL11, ANGPTL4, PGM5P2, SEMA4A,
IHH, SNAP91, DES, LVRN, GCKR, HAPLN2, LOC285456, NOTCH3, SCARNA16, LINC00954, CYP2D7, KIF12, KRT39, LRP2, TEX19, GIMAP8, GSG1, DHRS2, DNMT3L, SLC38A4, CH25H, GGACT, RYR2, RGS16, SHANK2,
PLAAT5, SCN3A, NYNRIN, SNORD45A, LRRC36, GALR2, POPDC2, RHOJ, MSLNL, PRAM1, HPCAL4, CD84, LIN28A, LOC728723, GYPC, DPEP2, NKX2-5, SLC6A12, CD52, ITGA11, GPM6B, HHIPL1, KCNMA1, LOC728323, ACOT6,
SLC17A7, KIRREL2, VWA5A, SNORA71C, SMPX, FBN3, ZNF148, CNN1, GADD45G, GJC2, SLC8A2, PIANP, GPRC5C, H4C8, CAMK1G, IL1B, SALL2, ZBTB32, SFRP1, KCNK3, PLVAP, TBR1, SLC22A2, TP53I11, THSD7B,
GUCY1A2, SYT8, PSG8, SLC9A2, LOC641298, TDO2, SNCAIP, IL12B, CGB3, JPH3, ITGB6, SHISA3, PARVB, DRD2, MGC2889, NNMT, LINC02167, PGR, SELENOP, TP53AIP1, LARGE2, MYL4, VTN, TMPRSS3, SNORD35B,
MFRP, SCARNA15, H2AC14, NFATC4, ZNF843, LAMP3, APOL4, CC2D2B, RPSAP9, IDO1, TBC1D10C, ZAP70, RPL21, PDGFRA, EDA, PFN4, RNF128, PALM, ZBP1, MYL1, GLB1L2, MIR3661, LYZ, H2BC15, NR2E1,
C22orf15, VWDE, GLS2, LOC348761, EFCAB6, PLXNA4, COL24A1, ZFP2, C2CD4C, UPK3A, GARIN1B, NEGR1, C6orf58, LOC440300, SIRPA, PSD, CLDN20, SYT2, PIGR, ANGPT1, INHBE, TRIM46, FGD3, LGALS9, TMEM45B,
FHL1, EMILIN1, OPRK1, DNAAF8, PRODH, SOSTDC1, MIR637, ARMC2, NRADDP, NAPSB, FABP5, CYFIP2, MSLN, MMP8, KCNN1, MBNL1-AS1, TIMP4, ACADL, SCN5A, EPS8L3, KIRREL3, ARHGEF33, NXF3, ATOH8, NUPR1,
INSIG1, SPDYE1, LHX1, DLEU7, KHDC1L, TH, IQCF1, ZNF205-AS1, FGF2, FBXO24, ZNF235, LOC100128054, SCG2, VSX1, NOS2, NID1, LOC644242, NAALAD2, RAB17, OLR1, UROC1, CD6, ADAM32, BTBD18, PRKCG,
CD38, GJB4, PYY, TMEM151B, LRIT3, PSG9, SNORD89, GPR85, GASK1B, GAGE1, LOC285501, ABHD12B, DRC5, LDLRAD4, SHC2, RIPK3, GRIK5, LSP1, C1QTNF12, SOX30, RND2, DKKL1, YWHAH-AS1, H2AC13, FOXR1,
CRLF1, LRRN4CL, COL4A6, LOC100134368, STMND1, LINC02913, KRT34, DUSP13B, SKAP1, HSD17B14, SERPING1, C11orf42, LRRC4, MMP1, BMPER, CA9, KCNK2, HLF, FLI1, NALCN, COXFA4L2, CLDN5, FGL2, IFNL1, KCNG2,
MYO1G, LOC100289361, CD248, TMEM229B, SLC9C2, ERC2, SNORA63, ADAM28, PLEKHG7, NACAD, MSMP, PLPP7, KLF1, PLEKHS1, BCO1, NEK10, IL1A, RGS9, ESAM, ACVRL1, FAM110C, ASS1, NEURL1, ADAMTSL4, ID2,
HES7, FLJ33065, LANCL3, ZNF366, LCP2, SFRP5, SCARNA10, MAP2K6, MGARP, IFIT2, PDZK1IP1, WDR88, LDHAL6B, ACOXL, ZNF717, LOC644100, GBP4, LRRTM3, VILL, ONECUT1, LOC100127983, NPY1R, RPS6KA2, SLC2A4, ARHGEF25,
RHAG, TPH1, MPP4, CACNG7, CCR2, CD109, LINC01816, ADAMTS17, ID2B, SMC1B, CIMIP2A, RAG1, RAB3B, CCDC85A, GNG4, CMYA5, HOXB7, BARX2, IGDCC4, SNORD139, CPA5, LOC730755, BTG4, B4GALNT4, LRRC37A3,
LCN2, ANO1, HAL, SPINK4, SAMD14, SELP, ACE, FIBCD1, TTC9B, CEBPA, FAM186A, SMAD6, PDE8B, STON2, ASB4, LY6D, PRPH, DUSP8, EXD1, NAT2, ARAP2, CDNF, MYRF, SEMA3A, CDH11,
DMBX1, SLC28A3, CABP1, FNDC4, SLC40A1, MGC16142, CLDN1, LRFN1, SYNGAP1, PPP1R1B, RPSAP52, IFIT1, ADGRB2, LOC100131551, GATA1, AKAP6, SIDT1, FAT3, VSTM1, IFIT3, ACTA1, OASL, BPI, CLDN18, ADA,
TERT, FREY1, KCP, RASGEF1A, SERPINB5, GRIK1, BMP4, DRAXIN, PNMA8B, TXK, SACK1A, ARSJ, RGS22, GDF15, C2CD4D, ALOX5AP, GBP7, DUOX2, GLRA2, SNORA26, CDHR4, SNORA31, SGSM1, CD247, ALK,
VWA3B, GPR55, DDIT4L, ZNF154, TAS1R3, NOS3, CSF2RB, GYG2, HKDC1, KLRD1, RARRES2, PGAM4, ATG9B, SIGLEC16, MCF2L, C3orf70, HCK, P2RY4, HLA-DOB, DACT1, HID1, IRF6, KMO, CD37, ALPK2,
CXADR, PTPRB, CDK18, H2BC13, LOC100132352, FITM1, ITIH2, PACSIN1, TTBK1, CYP1A1, RPL7, CIMAP3, COL4A5, CALCR, USHBP1, KIAA1614, ENKUR, DMC1, TULP1, KSR1, RGPD3, PLD4, LGALS4, CNR2, GZMM
